Gene list: Vinblastine-0.3 mg/kg in Saline-Rat-Liver-3d
Species: Rattus norvegicus
Database: Enrichr library DrugMatrix
Set type: genes differentially expressed in rat or human cells and tissues after a compound
Resource: https://ntp.niehs.nih.gov/drugmatrix/

Up-regulated or higher (310):
Abcb11, Acaa1b, Acadl, Acsl3, Acta2, Adh1c, Adi1, Adss2, Aif1, Akr1a1, Akr7a3, Ankrd13c, Anpep, Ap2m1, Apoa1, Apoe, Arf4, Arhgap11a, Tat, Atf3, Atp1b1, Atp5mc2, Babam2, Bag3, Bsg,
Btf3, Btg2, C18h18orf32, C1s, C2, C3, C4bpa, C4bpb, C9, Calm2, Canx, Ccl6, Ccna2, Cd74, Cdc42, Cdca8, Cdh1, Cdk1, Cdkn1a, Cdkn2c, Cdkn3, Cdv3l1, Cenpt, Cfi, Cfl1,
Chac1, Cib1, Cisd1, Cldn3, Cltc, Clu, Cnn3, Comt, Copa, Copb2, Cox5a, Cp, Cr1l, Csrp1, Cstb, Ctsh, Cxcl1, Cxcl12, Cxcl9, Cxxc5, Cycs, Cyp2c22, Cyp2f4, Cyp51, Cyp7a1,
Dctpp1, Depp1, Diaph1, Dnajc9, Dnpep, Dpp4, Dstn, Dusp3, Ebpl, Ece1, Egr1, Ei24, Epb41l5, Ephx1, Esd, Fads1, Fbxw5, Fos, Fth1, Fzd5, G0s2, G6pc1, Gadd45a, Gda, Gdf15,
Glul, Gnb1, Gpnmb, Gstm1, Gstt3, Gusb, H1f0, Haus4, Havcr1, Hmgb2, Hmgcs1, Hmgn1, Hmgn3, Hnrnpa1, Hnrnpm, Hp, Hprt1, Hsd17b6, Hspa5, Hspa8, Hspe1, Ibsp, Id2, Ier2, Ifrd1,
Immt, Irf1, Irf7, Isca2, Itih3, Itih4, Jun, Junb, Kank1, Kdelr2, Kifc1, Klf6, Pnp, Lcn2, Ldhal1, Lgals3, Lgals3bp, Lig1, LOC120102456, Ltbp4, Ly86, Manf, Mgmt, Mki67, Mpc1,
Mrfap1, Mrpl17, Mrps16, Mrps35, Mrps7, Mtarc2, Mvk, Myadm, Myh9, Napa, Nedd4l, Nfe2l2, Nipsnap3a, Nit1, Nme2, Notch2, Npm1, Nr1h3, Nr1h4, Nsdhl, Oas1k, Orm1, P4hb, Pacc1, Parp16,
Pcbp1, Pccb, Pck1, Pdia3, Pdia5, Pfdn5, Pgam1, Pgk1, Phlda3, Pklr, Pla1a, Plin3, Plk2, Plpp2, Pmvk, Pnrc1, Pon1, Ppp1r3c, Ppp2ca, Prc1, Prdx4, Prkd3, Psma4, Psma5, Psma6,
Psmb10, Psmb3, Psmb9, Psme2, Pts, Pttg1ip, Pyroxd2, Rab11a, Racgap1, Rack1, Rbbp7, RGD1561181, Rmnd5a, Rnf103, Rpl10, Rpl10a, Rpl12, Rpl23, Rpl32, Rps11, Rps17, Rps19, Rps20, Rps3a, Rps6,
Rps8, Rpsa, Rrm1, S100a16, Scarb1, Sdcbp, Sec11a, Secisbp2l, Selenof, Selenoh, Septin9, Serbp1, Serpina10, Sert1, Sik1, Skic8, Slc25a10, Slc25a25, Slc34a2, Slc38a2, Slc40a1, Smad5, Snrpel1, Snw1, Snx3,
Sod1, Son, Sparc, Spc24, Sptbn1, Srsf11, Srsf5, Ssr2, Ssx2ip, Stap2, Stk10, Stmn1, Sub1, Suclg1, Sulf2, Sult1a1, Sult1e1, Swi5, Tagln2, Taldo1, Tbca, Tcea3, Tent2, Tfrc, Tgif1,
Tjp2, Tm4sf4, Tmed2, Tmed7, Tmed9, Tmem176a, Tmem97, Tmpo, Tprg1l, Tpt1, Tsc22d1, Tsen34, Tspan31, Tuba1b, Tubb4b, Tubb5, Txn1, Tyrobp, Ube2b, Ubl3, Ubqln1, Ugt2b15, Upb1, Uqcrc2, Usp18,
Vdac2, Vdac3, Vim, Vmp1, Wbp2, Wdr1, Wdr83os, Ywhah, Zfp36, Zfp36l1

Down-regulated or lower (290):
A2m, Aadac, Abhd14b, Acadm, Acadvl, Acly, Acox2, Acsl1, Acsl4, Acsm2, Adora3, Adtrp, Agt, Ahcy, Ak3, Akr1c14, Alad, Alas2, Alb, Alcam, Aldh3a2, Aldh6a1, Amacr, Anapc11, Ang,
Aox1, Apcs, Apoa2, Apoa5, Asgr2, Atp5f1a, Atp5mc1, Atp6v0b, Avpr1a, Baat, Bach1, Banf1, Bkgd, Bnip3l, Bola1, Bri3, Bud31, C5h1orf210, Ca3, Ccdc126, Cd14, Cd302, Cdc50a, Cdip1, Cdo1,
Cept1, Ces1c, CES5, Chst10, Clp1, Clpx, Cmbl, Cmc1, Cmpk1, Cops4, Cops9, Coq10a, Cpn1, Cpped1, Cpq, Cpt1a, Crem, Ctdsp1, Cyb5a, Cyp1a2, Cyp2a2, Cyp2c11, Cyp2c6, Cyp3a18, Cyp3a23-3a1,
Cyp4f6, Dab2ip, Dcxr, Decr1, Dgat2, Dhrs1, Dio1, Dmac1, Dnajc12, Dnase1l3, Dpyd, Dusp2, Ebp, Echdc2, Echs1, Eci3, Eif2s2, Emc3, Enpp2, Ephx2, Etf1, Etfb, Ethe1, Fabp1, Fabp7,
Fads2, Fahd2a, Fbxo7, Fcna, Fetub, Fgb, Fmo1, Fmo3, Fmo5, Ftcd, Gamt, Gbe1, Gc, Gchfr, Ghdc, Gjb1, Glod5, Gls2, Gnmt, Gnpnat1, Grhpr, Gsta2, Gsta3, Haao, Hacl1,
Hadh, Hal, Hao2, Herpud1, Hhex, Hmga2, Hpn, Hrg, Hsd17b2, HSD3B, Il33, Inhbe, Inmt, Insig2, Ipo7, Isoc2b, Kcna2, Khk, Lamtor1, Lamtor2, Lhpp, Lipc, LOC679725, Macrod1, Marchf6,
Mat1a, Mbl1, Mcee, Me1, Mgat3, Mgat4b, Mgst1, Mrpl15, Mrpl16, Mrpl43, Mrps5, Msrb1, Mtarc1, Mtch2, Myd88, Naxd, Naxe, Ndufa5, Ndufb11, Ndufb5, Ndufs2, Ndufs7, Nipsnap1, Nit2, Nlgn2,
Nme3, Nob1, Nos2, Nptxr, Nrep, Nudt4, Nupr1, Oxa1l, Pabir1, Pah, Papss2, Park7, Pbld1, Pdk1, Pecr, Pemt, Pgap6, Phb2, Pkdcc, Plau, Plbd1, Plg, Plpp3, Pc, Polg2,
Popdc2, Ppa1, Ppp4r3a, Prlr, Prodh2, Prph, Psmb7, Psmd4, Psmg1, Pxmp2, Qprt, Rab29, Rarres2, Rcbtb2, Rcl1, Rdh16, RGD1564906, RGD1565157, RGD1565889, Rida, Rnase4, Rnd2, Rnf130, Rnf5, Rnls,
Rpl18, Rpl39, Rpl6, Rrp7a, S100b, Sar1b, Sars1, Sc5d, Scn4a, Scp2, Sdc2, Sdhb, Sds, Selenop, Serpina3c, Serpina3m, Serpina3n, Serpind1, Serping1, Slc10a1, Slc19a2, Slc25a30, Slc27a2, Slc2a2, Slc37a4,
Slc66a2, Slco1a1, Slco2b1, Slpi, Smim14, Snrnp25, Spp2, Sqor, Srd5a1, Ssna1, St3gal6, Stac3, Stard10, Stmp1, SULT1C1, Sult2a1, Tacr1, Thap3, Timm13, Tln2, Tmem14c, Tmem150a, Tmem205, Tmem223, Tmem256,
Tpsb2, Tram1, Trappc6a, Tsku, Tst, Ube2f, Ugdh, Ugp2, Ung, Use1, Vkorc1, Vps51, Wbp1l, Ypel3, Zfand6
